# LJP006 SKBR3 3H-geldanamycin-0.37

Organism: Homo sapiens
Source: Enrichr library LINCS L1000 Chem Pert
Set type: genes differentially expressed after treatment with a drug or compound
Resource: https://clue.io/

Up-regulated or higher (44):
ABHD4, ADM, ATF3, BAG3, CD3D, CITED2, COL15A1, COL1A2, DDIT4, DLK1, DNAJA1, DNAJB1, DNAJB2, DNAJB4, DNAJB9, EAPP, FXR1, GLUL, HSP90B1, HSPA5, HSPA6, HSPA8, HSPB1, HSPD1, HSPE1,
HSPH1, IER5, JMJD6, KLF4, LSM5, PLK2, PTP4A1, RIOK3, SEC62, SERPINH1, SIK1, SLC39A8, TCEAL9, TGM2, TIMP3, TNFAIP3, TRA2A, TSPAN4, WIF1

Down-regulated or lower (55):
- CX3CR1 (C-X3-C motif chemokine receptor 1)
- GRB14 (growth factor receptor bound protein 14)
- TIMM9 (translocase of inner mitochondrial membrane 9)
- CPA3 (carboxypeptidase A3)
- OLFM4 (olfactomedin 4)
- SORL1 (sortilin related receptor 1)
- IGHM (immunoglobulin heavy constant mu)
- DPP4 (dipeptidyl peptidase 4)
- SPP1 (secreted phosphoprotein 1)
- IGHD (immunoglobulin heavy constant delta)
- PBX3 (PBX homeobox 3)
- EGR3 (early growth response 3)
- LRRC17 (leucine rich repeat containing 17)
- VTCN1 (V-set domain containing T cell activation inhibitor 1)
- PUF60 (poly(U) binding splicing factor 60)
- MAN1A1 (mannosidase alpha class 1A member 1)
- FAS (Fas cell surface death receptor)
- FOXG1 (forkhead box G1)
- BHLHE41 (basic helix-loop-helix family member e41)
- ID4 (inhibitor of DNA binding 4)
- JCHAIN (joining chain of multimeric IgA and IgM)
- MNDA (myeloid cell nuclear differentiation antigen)
- SCGB2A2 (secretoglobin family 2A member 2)
- GDF15 (growth differentiation factor 15)
- INSIG1 (insulin induced gene 1)
- TLR4 (toll like receptor 4)
- TRIB3 (tribbles pseudokinase 3)
- IGFBP5 (insulin like growth factor binding protein 5)
- TACSTD2 (tumor associated calcium signal transducer 2)
- TBX2 (T-box transcription factor 2)
- SPON1 (spondin 1)
- IMPDH2 (inosine monophosphate dehydrogenase 2)
- SLC4A4 (solute carrier family 4 member 4)
- EDNRB (endothelin receptor type B)
- IER3 (immediate early response 3)
- CA2 (carbonic anhydrase 2)
- IL1R2 (interleukin 1 receptor type 2)
- PLAGL1 (PLAG1 like zinc finger 1)
- TMSB15A (thymosin beta 15A)
- SATB1 (SATB homeobox 1)
- IGL (immunoglobulin lambda locus)
- CRIP2 (cysteine rich protein 2)
- CX3CL1 (C-X3-C motif chemokine ligand 1)
- HES1 (hes family bHLH transcription factor 1)
- IGKC (immunoglobulin kappa constant)
- LTF (lactotransferrin)
- FBL (fibrillarin rRNA 2'-O-methyltransferase)
- NPY1R (neuropeptide Y receptor Y1)
- ALOX5 (arachidonate 5-lipoxygenase)
- DHRS2 (dehydrogenase/reductase 2)
- KRT14 (keratin 14)
- CHI3L1 (chitinase 3 like 1)
- KLK5 (kallikrein related peptidase 5)
- LAGE3 (L antigen family member 3)
- RTN1 (reticulon 1)
